Fusidic acid_NCI-H2030
Homo sapiens, Harmonizome dataset Tahoe Therapeutics Tahoe 100M Perturbation Atlas

Fusidic acid perturbation in NCI-H2030 cell line (Tahoe Therapeutics)

Set type: drug perturbation
Association: gene-drug perturbation associations by differential expression of gene following drug perturbation
Measurement: gene expression by RNA-seq

Increased expression (100):
- HNRNPA2B1 (heterogeneous nuclear ribonucleoprotein A2/B1)
- PDE4D (phosphodiesterase 4D)
- PLOD2 (procollagen-lysine,2-oxoglutarate 5-dioxygenase 2)
- DYNC1H1 (dynein cytoplasmic 1 heavy chain 1)
- HSPA5 (heat shock protein family A (Hsp70) member 5)
- FMNL2 (formin like 2)
- NFAT5 (nuclear factor of activated T cells 5)
- TRIO (trio Rho guanine nucleotide exchange factor)
- SMOC1 (SPARC related modular calcium binding 1)
- HNRNPH1 (heterogeneous nuclear ribonucleoprotein H1)
- HSP90B1 (heat shock protein 90 beta family member 1)
- CRIM1 (cysteine rich transmembrane BMP regulator 1)
- SAMD4A (sterile alpha motif domain containing 4A)
- FAM107B (family with sequence similarity 107 member B)
- APP (amyloid beta precursor protein)
- UBR5 (ubiquitin protein ligase E3 component n-recognin 5)
- MACF1 (microtubule actin crosslinking factor 1)
- HSP90AB1 (heat shock protein 90 alpha family class B member 1)
- DST (dystonin)
- ZFAND3 (zinc finger AN1-type containing 3)
- CALR (calreticulin)
- PKM (pyruvate kinase M1/2)
- HNRNPU (heterogeneous nuclear ribonucleoprotein U)
- BASP1 (brain abundant membrane attached signal protein 1)
- WAC (WW domain containing adaptor with coiled-coil)
- AKAP12 (A-kinase anchoring protein 12)
- WWOX (WW domain containing oxidoreductase)
- DOCK4 (dedicator of cytokinesis 4)
- DOCK5 (dedicator of cytokinesis 5)
- HSP90AA1 (heat shock protein 90 alpha family class A member 1)
- MYOF (myoferlin)
- SPTBN1 (spectrin beta, non-erythrocytic 1)
- ASPH (aspartate beta-hydroxylase)
- PM20D1 (peptidase M20 domain containing 1)
- KTN1 (kinectin 1)
- MYH9 (myosin heavy chain 9)
- TPM3 (tropomyosin 3)
- YWHAZ (tyrosine 3-monooxygenase/tryptophan 5-monooxygenase activation protein zeta)
- ENO1 (enolase 1)
- KDM3A (lysine demethylase 3A)
- PPP3CA (protein phosphatase 3 catalytic subunit alpha)
- AP2B1 (adaptor related protein complex 2 subunit beta 1)
- SIPA1L1 (signal induced proliferation associated 1 like 1)
- NAP1L1 (nucleosome assembly protein 1 like 1)
- HNRNPA1 (heterogeneous nuclear ribonucleoprotein A1)
- LPP (LIM domain containing preferred translocation partner in lipoma)
- FNDC3B (fibronectin type III domain containing 3B)
- ABL2 (ABL proto-oncogene 2, non-receptor tyrosine kinase)
- HIVEP2 (HIVEP zinc finger 2)
- CMIP (c-Maf inducing protein)
- EXT1 (exostosin glycosyltransferase 1)
- FLNB (filamin B)
- UBAP2L (ubiquitin associated protein 2 like)
- FUS (FUS DNA/RNA binding protein)
- ACTN1 (actinin alpha 1)
- GBE1 (1,4-alpha-glucan branching enzyme 1)
- SFPQ (splicing factor proline and glutamine rich)
- UBASH3B (ubiquitin associated and SH3 domain containing B)
- RBM39 (RNA binding motif protein 39)
- GFPT1 (glutamine--fructose-6-phosphate transaminase 1)
- TBC1D8 (TBC1 domain family member 8)
- SMAD3 (SMAD family member 3)
- PRRC2C (proline rich coiled-coil 2C)
- RPL23 (ribosomal protein L23)
- PTPRJ (protein tyrosine phosphatase receptor type J)
- CANX (calnexin)
- PTPRM (protein tyrosine phosphatase receptor type M)
- NPM1 (nucleophosmin 1)
- CTBP2 (C-terminal binding protein 2)
- NCKAP1 (NCK associated protein 1)
- EIF4A2 (eukaryotic translation initiation factor 4A2)
- ANKRD11 (ankyrin repeat domain 11)
- MLLT10 (MLLT10 histone lysine methyltransferase DOT1L cofactor)
- FTL (ferritin light chain)
- CUL3 (cullin 3)
- KMT2C (lysine methyltransferase 2C)
- ZSWIM6 (zinc finger SWIM-type containing 6)
- EIF4A1 (eukaryotic translation initiation factor 4A1)
- EZR (ezrin)
- NEDD4L (NEDD4 like E3 ubiquitin protein ligase)
- PPFIBP1 (PPFIB scaffold protein 1)
- RPL41 (ribosomal protein L41)
- RPS4Y1 (ribosomal protein S4 Y-linked 1)
- THSD4 (thrombospondin type 1 domain containing 4)
- MGAT5 (alpha-1,6-mannosylglycoprotein 6-beta-N-acetylglucosaminyltransferase)
- GOLGA4 (golgin A4)
- PRELID2 (PRELI domain containing 2)
- ARHGAP26 (Rho GTPase activating protein 26)
- UBR4 (ubiquitin protein ligase E3 component n-recognin 4)
- UTRN (utrophin)
- HSPA8 (heat shock protein family A (Hsp70) member 8)
- COPA (coat protein complex I subunit alpha)
- USP36 (ubiquitin specific peptidase 36)
- NDRG1 (N-myc downstream regulated 1)
- RERE (arginine-glutamic acid dipeptide repeats)
- CTNNA1 (catenin alpha 1)
- PARD3 (par-3 family cell polarity regulator)
- MCL1 (MCL1 apoptosis regulator, BCL2 family member)
- EIF3E (eukaryotic translation initiation factor 3 subunit E)
- SRRM2 (serine/arginine repetitive matrix 2)

Decreased expression (100):
GAPDH IGF2 FTH1 EGR1 ROBO2 TXNRD1 OSMR VIM TFPI TMSB10 ATP5F1B HDAC9 EDIL3 MTHFD1L IGFBP4 PHLDA1 S100A6 TFPI2 NSUN6 RTN4 S100A10 AK1 SEMA3C MAP3K20 SEMA3A
GRAMD1B PFN1 BIRC3 RPS25 IL6 NNMT LOC102724023 CYP1B1 SLC7A11 RHOA ANKRD28 NTN4 ARL5B ASTN2 DENND4A MFF SLC25A37 HSPB1 TM4SF1 CYP24A1 MYADM PTP4A1 PCNX4 PPDPF CENPE
HMGCS1 MAP1LC3B HDGF GART TDP2 GNB1 ACTG1 HMGA1 MTHFD2L RIN2 RNASEH2A RPS15 SRGAP1 LRP10 VEZT SERPINE2 NSRP1 ERBIN RFX3 PNPLA8 RPS23 NAV3 LOC112694756 NAALADL2 BABAM2
PITPNC1 ZBTB20 CITED2 RAB10 MKI67 NUP58 RPS10 CYB5R3 BMP5 TNFAIP8 MCTP1 MKLN1 POTEF GLIS3 CDK2AP2 GOSR1 ETS1 RPL39 EIF1 MAP1B ACACA SEMA4B ACTR3 SHC1 COXFA4L3
